Gene set: CRCGN017_MCF10A.TP53.M_24H:J13
Species: Homo sapiens
Database: Harmonizome dataset Carcinogenome Chemical Perturbation Carcinogenicity Signatures
Description: DMSO perturbation at 24 h in MCF10A.TP53.M (Carcinogenome)
Set type: small molecule perturbation
Association: gene-small molecule perturbation associations by differential expression of gene following small molecule perturbation
Measurement: gene expression by L1000 assay

Increased expression (11):
FKBP14, AGR2, ADO, KIF5C, AMDHD2, CNRIP1, BAZ2B, TGM1, NUP43, TSKU, CLOCK

Decreased expression (12):
- CCNB1 (cyclin B1)
- DHRS7 (dehydrogenase/reductase 7)
- PUF60 (poly(U) binding splicing factor 60)
- CD81 (CD81 molecule)
- CD58 (CD58 molecule)
- RBM34 (RNA binding motif protein 34)
- TOR1A (torsin family 1 member A)
- SLC5A6 (solute carrier family 5 member 6)
- TCTA (T cell leukemia translocation altered)
- RAD51C (RAD51 paralog C)
- EIF3H (eukaryotic translation initiation factor 3 subunit H)
- FGF9 (fibroblast growth factor 9)
